Organism: Homo sapiens
Source: Harmonizome dataset LINCS L1000 CMAP Signatures of Differentially Expressed Genes for Small Molecules
Set type: small molecule perturbation
Association: gene-small molecule associations by differential expression of gene following small molecule perturbation
Measurement: gene expression by L1000 assay

Increased expression (352):
COCH, ST6GALNAC5, SSR4, MAOA, HIP1, REG1A, ITM2A, ATP1A2, SLPI, NPR3, COG5, AOX1, CCL8, ALDH5A1, IDH1, EIF5A, ASAH1, ELN, STC1, SDC2, TBC1D9, LAMP5, SELENOP, CSRP2, RARRES2,
SPARCL1, SCD5, DNPH1, RPL39L, FOS, PLAU, GPM6A, CD200, EGFL6, PRKAR2B, TRBC1, BAG6, THY1, IFT57, DUSP1, PLS3, LRRC15, CD52, MDFIC, SERPING1, FOSB, GUSBP3, KCNJ2, LCN2, RGCC,
HLA-DQB1, GUCY1A1, ASPN, PTN, CPE, IGFBP5, IFITM1, TRH, SPINT1, NOTCH3, EMP1, PDE2A, KLF2, FMO2, MT1M, WNT5A, GSTA4, CXCL13, TMC6, APOLD1, IDO1, IFIT1, 1060P11.3, TMSB15A, GLUL,
PDK4, TSPAN8, CAMP, IER3, GPNMB, CCL19, CCN1, GULP1, SLC35E3, EPHX1, EDNRA, SMYD3, GFUS, LHFPL6, UCP2, RRP12, CP, TSPAN1, ALDH1A2, PRR7, PFKM, HMGN5, MN1, COL3A1, ACKR3,
VWF, COL5A2, PRF1, DBN1, NPDC1, TPGS2, CCL5, FGFR3, ZNF423, ELOVL5, ATP2B1, ERBB4, PGGHG, MMP9, ESR1, CXCL2, MYO6, GATAD1, ATOX1, ID3, CXCL9, SERPINF1, CRNN, CD209, TXN,
SCG2, DACH1, IL7R, SELENBP1, WSB1, RGS16, LAMP3, CILP, TFF3, STS, PLVAP, ITFG1, C2CD2, ENPP2, ANGPTL2, COL1A2, HBB, XIST, H1-2, CXCL10, DIO2, RBP1, ADCY1, BEX1, OLFM4,
CFB, SLIT2, UQCRQ, HEG1, SOX17, BBLN, PRAME, RGS1, CDKN1C, APLP2, MEIS1, ZEB2, SCARB2, WLS, ASNS, SFRP4, ROBO1, ALOX5, NHERF1, RHOBTB3, GADD45B, FCER1G, SLC26A2, ZSCAN18, NDRG1,
RASGRP1, CLU, FHL1, TSPAN13, ISG15, CALD1, DDR2, BLNK, PHACTR4, ATF3, TSPAN7, ID1, COLEC12, EGR1, PPP2R5E, CKB, TFPI2, RPS5, LRBA, ORM1, IDS, BAG2, NR2F1, COL10A1, FGG,
COL6A3, GALNT12, BTG2, HLA-DPB1, SPINT2, GPX1, FOXF1, ICAM3, MT1E, NCAM1, MT1F, PFKL, ADD3, P2RX4, UCHL1, AOC3, NUPR1, CDH11, NCF2, F13A1, MAPKAPK3, SORD, PHKA1, DEPP1, FBLN1,
BSG, AMFR, CLEC11A, HES1, THBS2, PTPRD, TMEM45A, SFTPC, STEAP1, HCAR3, SHOX2, SLC35A3, ORAI2, MDM2, PDGFRA, GREM1, SCGB2A1, OXCT1, SFTPA2, NR4A2, RSAD2, GUK1, ZNF532, C3, RUBCNL,
SCNN1A, COL6A1, CD177, CCN2, SERPINB1, CXADR, CTNND2, DSP, CTSZ, RPS6KA2, CES1, HCP5, RAMP1, TTC39A, CCL21, IL1R1, RABGAP1L, F3, RGL1, LDB2, EPCAM, ADAM12, NQO2, DHCR24, C1orf54,
COL6A2, LRRC17, VTCN1, KRT19, NR4A1, CADM1, SH2D1A, TTC3, LTBP1, IFI44, RHOB, ADIPOQ, PSENEN, MSN, NTS, CFD, PLIN1, TWIST1, SULF1, PAMR1, JUNB, UBXN4, PSPH, GHR, ADIRF,
NMU, RPS4Y1, COL21A1, PTPRC, RAC2, EXPH5, ACAT2, PTGS1, ATP2A3, HLA-DQA1, PECAM1, ZFP36, MSX1, ID2, EGR3, MME, CLIC5, PALLD, ADAMTS1, RGS5, RBP4, PLPPR4, MMP11, FOLR1, AQP1,
PLAGL1, NDN, LYN, TYROBP, ZNF91, CD9, TMT1A, HP, LEF1, EPAS1, AKAP8L, DARS1, TCF4, G0S2, CCL4, EGLN3, COL1A1, CPM, ZNF264, SHC1, GPX3, ADH1B, EFHD1, PCOLCE2, COL11A1,
SLC1A3, SFTPB

Decreased expression (185):
ACSL3, ADGRG6, AMD1, AMIGO2, ASCC3, ATMIN, ATP1B1, AURKA, BAG3, BASP1, BTBD3, BTG1, C2CD5, CALML5, CANT1, CCNA2, CCNB2, CCNG1, CD164, CDC20, CDC25A, CDC25B, CDC42EP3, CDK7, CEACAM5,
CIAO3, CLTA, CSE1L, CSTF1, CTBP2, DHX15, DKK1, DNTTIP2, DUSP3, DUSP4, DUSP6, EFHD2, EIF4E, ELAVL1, ELF5, ESF1, ETV5, FASTKD5, FCGBP, FOSL1, GABRP, GATA3, GEMIN4, GINS1, GRWD1,
GSPT2, GTPBP8, H2AX, HOXA5, HPGD, HSPA8, IDH3B, IFNAR1, IL1R2, IRS2, ISG20L2, ITGA6, ITPKB, IVNS1ABP, JCHAIN, JMJD6, KCTD12, KEAP1, KIF14, KIF20A, KLHL9, KLK5, KPNA2, KRT14, KRT17,
KRT23, KRT7, LASP1, LDLR, MAFF, MAPK6, MARCKS, MBNL2, MED17, MELK, MET, MIA, MKNK2, MRPS2, MYBPC1, NET1, NFIB, NOC3L, NOL11, NOP56, NRIP1, NRN1, NUP62, NVL, PACSIN2,
PANK2, PBK, PCNA, PDS5A, PFKP, PIP4K2B, PLIN2, PLK1, PNP, POLE2, PRNP, PRPF4, PRRC2C, PTX3, PUF60, PUM3, RAB22A, RAB4A, RAE1, RBPJ, RFTN1, RNF128, RNF6, RNPS1, RPS11,
RRAGA, RRS1, S100A8, S100P, SACS, SCAND1, SCRG1, SERPINB5, SETD5, SLC16A3, SLC38A2, SLC43A3, SLC5A3, SNRPB, SNRPB2, SNX7, SOX9, SPINK1, SPRY2, SRSF2, ST3GAL6, SUCO, SUPV3L1, SUV39H1, SYNCRIP,
TBC1D4, TBL1XR1, TCN1, TFAP2B, TFAP2C, TGFBR2, TIMM9, TIPARP, TM4SF1, TM9SF3, TMX4, TNFRSF10B, TNFRSF1A, TNPO1, TOB1, TOP2A, TRAPPC3, TUBB2A, TUBB3, TUBB4B, TXLNA, TXNRD1, TYMS, UAP1, UBE2C,
USP1, USP10, USP3, USP7, UTP3, VGLL4, YTHDF1, ZDHHC7, ZMYM2, ZNF512B

Gene set: BRD-K79090631_CGP-60474_A375_24_h_3.33_um
